Set: A549 RG108 10NM 24H
Species: Homo sapiens
Database: Enrichr library Sciplex Drug Perturbation Signatures 2025
Set type: genes differentially expressed after treatment with a drug or compound
Resource: https://jaspar.elixir.no/

Up-regulated or higher (499):
AAK1, ABCC1, ABCC4, ACLY, ACTG1, ACTN4, ACTR2, ADD3, ADIPOR2, AFG2A, AHCY, AK1, AK8, AKR1B10, AKR1C3, ALDH3A1, ALMS1, AMOTL1, ANKRD26, ANLN, ANXA4, AOPEP, AP2B1, AP2S1, AP3B1,
ARHGAP1, ARHGAP21, ARHGAP35, ARHGAP42, ARHGDIA, ARMC8, ARRB2, ASAP1, ASPM, ASXL1, ASXL2, ATAD2, ATP1B1, ATP2A2, ATP2B1, ATRX, AURKA, B4GALT1, BCL9L, BLM, BLMH, BLTP3B, BRCA1, BRD2, BRI3BP,
BRIP1, BSG, BTN3A3, CALM1, CALR, CAMK2D, CAMSAP2, CANX, CAP1, CAPNS1, CASP8AP2, CBX1, CCAR1, CCDC88A, CCDC93, CCND1, CCNT2, CCT2, CD44, CD81, CDK13, CDK19, CENPF, CEP112, CEP128,
CEP135, CHAF1A, CHCHD3, CHRNA5, CHSY1, CLINT1, CLN6, CLTC, CMIP, CMTM7, CMTM8, CNTLN, COASY, COBL, COL5A2, COPB1, COPS2, CORO2A, COX15, COX6B1, CPEB2, CREBBP, CRIM1, CTBP2, CTPS1,
CTSD, CUEDC1, CYB5R4, CYP4F3, DHCR7, DIAPH1, DIDO1, DLG1, DLGAP3, DNA2, DOCK10, DPY19L1, DSPP, DTNBP1, DYNC1H1, EEF1D, EHMT1, EIF3B, EIF3I, EIF5B, EIPR1, ELOF1, EMC10, EMC3, EML4,
EMSY, ENAH, ENO1, EP300, EP400, EPHX1, EPS15L1, ERMP1, EXOC4, EYA3, EYA4, EZH2, FAM120A, FAM13B, FBXO11, FBXO22, FCHO2, FECH, FKBP2, FLNA, FMNL2, FN1, FOSL1, FRMD4B, FTH1,
FTL, FTSJ3, FUS, G3BP2, GAPDH, GCLM, GCN1, GGNBP2, GINS1, GJD3, GLIS3, GMPS, GNAQ, GNPDA1, GOLGA1, GORASP2, GPAT4, GPC1, GPD2, GRAMD1A, GSTP1, GTF3C1, H1-10, HACD3, HADHA,
HECW2, HIF1A, HMGCS1, HNRNPU, HSF1, HSP90AA1, HSP90B1, HSPA4, HSPA9, HSPD1, IL6R, INO80, INTS7, INVS, IPO7, ISG20L2, ITGB1, ITGB4, JAKMIP3, JPT1, KANSL1, KCTD1, KDELR1, KDM3B, KHDRBS1,
KIF18B, KIF1B, KIF20B, KIF21A, KIFC3, KMT2C, KPNA4, KPNB1, KRT18, KRT19, KRT7, KRT8, KRT81, KTN1, LAMA4, LAPTM4B, LARP1, LCOR, LDAH, LDHB, LIMCH1, LLGL2, LONRF2, LRRC23, LRSAM1,
LSM14A, LY6E, MACF1, MALT1, MAML2, MAML3, MAP2K1, MAP2K5, MAP7, MARCKS, MCM8, MED13L, MEIS2, MELK, MELTF, METTL15, MGA, MIA2, MKI67, MLLT3, MORC4, MPHOSPH9, MRE11, MRPL13, MRPL3,
MTA3, MTCL2, MTHFD1, MTOR, MYH10, MYH9, MYO10, MYO19, MYO1B, MYO5A, MYOF, MYT1, NCAPD2, NCEH1, NCKAP1, NDUFA12, NDUFB4, NEBL, NEIL3, NFE2L2, NFIB, NKTR, NMD3, NOA1, NOL8,
NOLC1, NONO, NOP56, NOTCH3, NRCAM, NRP1, NTMT1, NUP107, NUP153, NUSAP1, NXN, OGT, OSBPL1A, OST4, PA2G4, PACS1, PAICS, PAPPA, PAPSS2, PAWR, PBK, PBX1, PCLAF, PCM1, PDCD11,
PDE4D, PDIA6, PDLIM5, PFDN1, PHGDH, PHIP, PIR, PITRM1, PKP4, PLD5, PLEC, PLEKHA7, PLOD1, PM20D1, PMEPA1, POGZ, POLD2, POLR2A, POTEF, POU2F1, PPM1A, PPP2R1A, PPP2R2A, PPP2R5C, PPP4R3B,
PRAG1, PRCP, PRDM2, PRG2, PRKAR2A, PRKDC, PRR11, PRRC2C, PSMC4, PTBP2, PTP4A2, PTPN9, PTPRA, PUF60, RAB31, RABEPK, RABGAP1L, RAD51C, RAP1GDS1, RBFOX2, RBL1, RBM15, RBM47, RBMX, RC3H1,
RC3H2, RCC2, RCOR1, RFWD3, RFX7, RNASE12, RNF121, RPL12, RPL14, RPL23A, RPL28, RPL30, RPL37A, RPL7A, RPL7L1, RPLP1, RPLP2, RPN1, RPS16, RPS3, RPSA, RRBP1, RRP7A, RSRC1, RTN3,
S100A10, S100A6, SAFB2, SAMD1, SAMD8, SART3, SBNO1, SCARB1, SCARB2, SCML2, SERBP1, SETD1B, SF3A3, SGMS1, SH3KBP1, SH3RF2, SH3YL1, SHKBP1, SIPA1L2, SKA2, SLBP, SLC11A2, SLC16A1, SLC23A1, SLC25A15,
SLC35D4, SLC39A9, SLC41A2, SLC7A11, SLC7A5, SLX4IP, SMARCAD1, SMARCC1, SMC3, SMIM44, SNRNP200, SNRPD2, SNX13, SNX25, SNX8, SOCS4, SOS1, SPICE1, SPTAN1, SPTBN1, SRC, SRPK2, SRRM1, SSH1, SSH2,
SSR1, ST6GAL2, STIL, STK39, STT3B, SYNE2, TACC3, TAGLN2, TANK, TASOR, TBCK, TCEA1, TCF7L2, TEAD1, TFRC, TGM2, TGOLN2, THADA, THOC2, TKT, TM9SF3, TMEM120B, TMEM87B, TMOD3, TMPO,
TMTC3, TOB1, TOP2A, TPI1, TPR, TPST1, TRIP11, TSPAN15, TTC33, TUBA1B, TUT7, TXN2, TYW1, UBAP1, UBAP2L, UBE2O, UBQLN1, UBR5, UBTF, UBXN7, UQCR11, UQCRC1, UQCRQ, USP1, USP11,
USP21, USP40, VCL, VCP, VEZT, VGLL4, VPS72, VTI1A, WASHC5, WDFY3, WDR59, WDR62, WDR72, WNT7B, XPO1, XPO6, YWHAB, ZBTB11, ZBTB20, ZDHHC20, ZFR, ZNF180, ZNHIT1, ZRANB3

Down-regulated or lower (500):
TRA2A, RARRES1, AUTS2, LHFPL2, ATXN1, DGKH, RPL23, WWP1, FRMD3, PPP2CB, CAPZA1, LPGAT1, CP, AGR2, TBC1D14, ASH1L, CSTPP1, CACNA1D, LDHD, COL4A5, NRG1, TACC1, NEK9, ACER3, USP8,
DNAJA3, GATAD2A, P4HA1, RPL19, ZFAND3, EIF4G2, ROBO1, TBC1D8, COL4A3, GOLGA4, PDE3A, ANKRD44, TP53I3, TCF25, EFNA5, NSD3, LRCH3, SVIL, PDE1A, AP1S3, HDAC8, COP1, AIFM2, CLTA, KLHL20,
CSGALNACT1, SERPINE1, PLPP1, HIBADH, RARS1, NBEA, KCMF1, PHB1, APTX, BTAF1, NCOA6, PDE8B, MAVS, TOP6BL, CALD1, AKR1C1, EFL1, DKK1, RAP1B, WWTR1, PCNX2, TM9SF4, KNOP1, ATP9A, CEP89,
CELF1, NUCB1, PTPRK, SLC35F5, DOCK5, ZNF254, ABCC2, EGLN1, BAIAP2L1, NUMB, TTLL7, PPP1R21, CERS6, RPS11, SLC35F3, CHD4, NPLOC4, SERPINA2, LGR4, MFF, GRAMD1B, RALGAPA2, ZNF407, MTCL1, UPF3B,
NPAS2, AVL9, AKAP13, FBXL17, FAM222B, PPIA, MKLN1, YIPF5, AKT3, SPECC1, FAF2, CNTNAP3, TOM1L2, ATE1, SLC12A2, VPS53, MOB1A, DELE1, USP32, RAD54L2, B4GALT5, UBC, SPAG9, ARHGEF28, GPC6,
SLC38A7, ABCC3, RPS5, SSR3, PTGES2, CDKL5, UNK, COG5, THSD7A, NAA38, UCHL1, SLC35B4, CNKSR3, CEP95, RPAP2, PITPNM2, STK24, GPRC5A, FBXL2, NFATC2IP, TP63, PRPF38B, VMP1, RPS17, NFAT5,
MTUS1, SPRED2, WWC1, VPS54, USP36, PARD3B, EVA1C, CYP24A1, MPP2, ERN1, FOXP1, GMDS, FAF1, CAPN2, CEACAM6, CPNE4, NR2C1, EIF2S2, NR1D2, TRUB2, RPN2, MYADM, ARHGAP24, ARL15, DHX15,
RPS21, ERCC1, TM4SF1, IGF2BP2, AHNAK2, NUP133, ARIH1, GNA12, ERC1, SMURF2, TBL1X, ANTXR1, NCOA1, FCHSD2, IGF2BP3, CDC42BPA, TNPO3, MDM4, ELP4, ATRN, CPPED1, DNAJC7, EIF2AK3, IREB2, ATXN2,
USP54, RHPN2, MDN1, TAF3, TRPC4AP, RAB3B, PDE8A, MCU, MAP4K3, RPL27, GPATCH8, THOC1, ACTN1, CNNM2, ACYP2, FGD6, PCNX4, SCD, PTPN12, MUSK, SQSTM1, MPG, RAB11FIP1, GAB2, PSEN1,
ARHGAP5, MDM2, SYAP1, ATP6V0A1, ATG10, PPP2R5E, AHCYL2, SH3RF1, TJP1, SESTD1, RBPMS, DCAF5, GEN1, FOXJ3, BTBD9, REPS1, MBOAT7, BIRC6, LPP, EPS15, CEP290, RNF145, METTL16, FXYD5, NECTIN2,
PCBD2, RILPL1, TRIO, ITGB5, PAFAH1B1, FAM168B, DPP8, RERE, ATAD2B, HACD2, ADAMTS10, DNAJC3, CDK6, SNRNP70, CD109, NSRP1, FBXO42, SPPL3, SCAF8, COMMD10, ELF2, DHDDS, NFIA, UNC13B, SLC6A4,
SNX14, FBLIM1, LRMDA, GATAD2B, BPTF, KIAA0319L, MGME1, LARGE1, APP, ZDHHC17, PLA2G4A, COG4, AP1G1, LTAP1, PRKD2, EPS8, YLPM1, HIP1, CUX1, SEZ6L2, EHBP1, VCAN, JDP2, KAT6A, PLD3,
SFTPA2, TIMP2, STXBP5, STAM2, PTPN4, UBE2R2, HMGA1, AGAP1, NF1, MAGI2, HAGH, TRAPPC9, YWHAE, STAT3, BCL2L1, ZFAND6, DSTYK, SMURF1, DENND5B, SREBF2, ZKSCAN1, ANKRD17, SOCS6, PTPRJ, ELF3,
NUP214, COPA, KDM7A, TNRC18, RPS8, ADCY6, RAD9A, CHD6, SHANK2, CACNA2D1, ATP1B3, FHIT, FBXL20, COG7, STMP1, MACROH2A1, ELL2, DIPK1A, RBFOX3, EXOC6, SYT1, SEC31A, VPS13C, SLC38A2, FNDC3A,
GULP1, SETDB1, PWP1, ARHGAP26, PCDH9, DGKD, GLYR1, STX8, TGFBR2, SINHCAF, PHTF1, CLIP2, RYK, USP53, ACTR3, ALDH1A1, CNTN1, FIGN, PTGR1, XRN1, SAMD4B, PLAUR, PCED1B, KANK1, URI1,
RPL13A, SLC20A2, PRDX1, RPS6KC1, MUC5B, ARFGEF1, GSR, THEM4, RICTOR, CNTNAP3B, MLXIP, TAF1B, SEPTIN9, DHX57, NUFIP2, PATJ, UBA2, TAX1BP1, FNBP4, PRKCSH, RNF168, DSTN, MPP3, ARID4B, TM4SF20,
ERGIC1, ETFA, METTL8, PGM2L1, GFPT1, DDX3X, TMEM41B, SHLD2, AVPI1, CAMK1D, SLC2A13, PIBF1, TASP1, SEL1L, GOLM1, SETBP1, LRPPRC, ANXA2, WSB1, CMC1, TCP11L1, DAPK1, ACSL3, CCT3, LRP5,
TPGS2, GPRIN3, TMEM156, ARFGEF2, MYO1E, FGA, TAOK1, ARHGEF12, PDIA3, ESYT2, LINGO2, SLTM, TFPI, CLU, MYRF, GIGYF2, RNF19A, KYNU, USP34, LONP2, COX5A, TENT2, NEDD4, MGLL, VKORC1L1,
IGF1R, PCDHB16, ZNF609, CRK, ABCD3, MTHFD2L, IQGAP2, EFTUD2, THSD4, DOCK1, DAD1, SNTB2, DNAAF9, CRLS1, PTP4A1, AKAP12, WDFY2, TRPM7, CD151, BCAS3, SEC23IP, CDC42SE2, CRTC3, PARP4, GRB14,
UGDH, PCSK5, MICU1, ATXN3, CUL5, DOCK7, CYSTM1, TPM4, LYPLA1, ZER1, ARID2, SUMF2, CYB5B, HOOK3, KIF16B, HDLBP, NLN, KAT6B, MAP3K20, ZCCHC10, KIAA0319, SLC39A11, ITPR2, ARRB1, PTGS2
